Organism: Homo sapiens
Source: CM4AI KOLF21J CRISPRi Gene Perturbation Atlas, Harmonizome

Up-regulated genes (256):
ABCA13, ACSL5, ACY3, ADCYAP1R1, ADH1A, ADH1B, AGAP2, ALDH3B1, ANK1, ANKS4B, ANXA2R, APBA2, ARMS2, ARPC1B, ASB5, ATL1, ATOH8, ATP13A5, ATP1A4, ATP6V0D2, B3GNT4, BGN, BTBD8, BTC, C11orf91,
C22orf31, C7orf57, C8G, C9, C9orf43, C9orf57, CACNG1, CADPS2, CAPN2, CAPN9, CD3G, CDC20B, CDKN2B, CELF6, CERS3, CFAP54, CFAP73, CFC1, CGA, CGB2, CHST7, CIMAP1D, CIMIP2C, CIMIP7, CLCA1,
CLCNKB, CLEC4D, CLIP4, CLTA, CNTNAP4, COL17A1, COL5A3, CRIP1, CRISPLD2, CRYBA1, CTXND2, DDN, DDX19B, DEFB131B, DEFB134, DNAH9, DNAJC5G, DOK7, DUSP29, DUSP8, DYNAP, EBF4, EEA1, EMCN, EPHB3,
ERICH6B, ERVW-1, EXOC3L4, F5, FAM135B, FAM167A, FLRT3, FMO2, FOXA1, FOXD2, FOXJ2, GATA2, GDF10, GJA3, GJB2, GJD2, GNGT2, GPR85, GPRC5D, HHEX, HID1, HLA-DQA1, HMGCLL1, HMGN4, HNF4A,
HRH1, HSPB9, IL12A, IL12B, IL15, IL21R, IL32, INSM1, IQCF1, ITGB3, JCHAIN, KCNE2, KCNJ12, KCNU1, KCTD18, KLHL33, KLRC2, LBHD1, LDHAL6A, LILRA6, LIMS3, LIPH, LPAR5, LPL, LPO,
LRAT, MAPK11, MB, MBD3L1, MEIS2, MGAM2, MOV10L1, MRGPRX3, MYH1, MYO15B, MYORG, MYZAP, NAA11, NFILZ, NIPBL, NMRK2, NPIPA6, NPR3, NT5C1B, NTRK2, NUDT18, NWD1, OOSP1, OR14A2, OR52N4,
OTOR, P2RY6, PATE1, PAX8, PDE6A, PECAM1, PHOSPHO1, PLA2G4B, PLAAT4, PLEKHS1, PNLIPRP2, POP4, PRDM6, PREX2, PROZ, PSME3, PTGDR, PTPN22, PTX3, PVRIG, R3HDML, RAB41, RBP4, RGCC, RGR,
RIMBP3C, RLN1, RNF17, RNF227, RP1, RRAD, RSPO3, SCNN1G, SCRT1, SCRT2, SDR16C5, SERPINB3, SGCG, SH2D1A, SH3BGRL, SHOX2, SLC12A3, SLC16A12, SLC22A25, SLC25A44, SLC36A3, SLC45A3, SLC6A20, SLCO1B1, SMCO3,
SMIM41, SOS2, SPACA5, SPADH, SPAG6, SPATA31H1, SPINK4, SPOUT1, SSC5D, SULT1A2, SVOP, SYCE3, TACC3, TACR2, TARS2, TBC1D23, TBX22, TCEA3, TF, TGM1, THRSP, TIGD2, TLDC2, TLR7, TM4SF20,
TMEM235, TMEM86A, TNFRSF21, TNFSF10, TNS4, TPTE, TREML1, TREX2, TRIM77, TRMT61B, TTC8, TTC9B, UCP3, UROS, VAV1, VEGFD, VSTM1, VWA7, WDFY4, WDR47, WFDC8, ZAP70, ZAR1, ZBED6, ZIC4,
ZMYND10, ZNF136, ZNF25, ZNF556, ZNF575, ZPLD1

Silenced gene: CC2D1B
